# GSE136340 1 V 4 DARUNAVIR HUMAN

Organism: Homo sapiens
Source: Enrichr library RummaGEO DrugPerturbations 2025
Set type: genes differentially expressed after treatment with a drug or compound
Resource: https://rummageo.com/

Up-regulated or higher (6):
C1orf122, NKPD1, JPH4, TRH, FUT6, TALDO1

Study: GSE136340
